Organism: Homo sapiens
Source: Enrichr library LINCS L1000 Chem Pert
Set type: genes differentially expressed after treatment with a drug or compound
Resource: https://clue.io/

Up-regulated or higher (183):
ABCA5, ABCA6, ACADL, ACOX3, ACRV1, ADAMTS7, ADH5, AHCYL2, AKAP9, AKR1C2, AKR1C3, ALAD, ALAS1, ALMS1, AMT, AMZ2, ANGPTL2, ANK1, ANKRA2, APBB2, APIP, APLNR, APLP1, APMAP, APOE,
ARHGAP28, ARHGAP33, ARHGAP35, ARL4C, ARPP19, ASIC2, ASRGL1, ATAD2, ATP6V0A2, ATP6V0E1, AURKA, AZGP1, B9D2, BABAM2, BAIAP2, BAX, BEST2, BMP15, BPIFA1, C10orf95, C1QB, C6orf62, C9ORF38, C9orf40, CA12,
CA5BP1, CACNA1D, CACNG5, CALCRL, CALU, CCDC144A, CCNA1, CCNA2, CCR9, CCT8, CD164, CD44, CDC14B, CDKN1C, CDKN2A, CEP170, CEP72, CEP85, CHMP6, COL18A1, COL1A1, COPS7B, COPZ2, COQ8A, CORO1A,
CPED1, CRAT, CXCL3, CYSLTR2, DAG1, DCLK1, DDX52, DHRS12, DICER1, DKC1, DLGAP4, DMTN, DNAH3, DNAJB1, DNASE1L3, DPT, DYNC1LI1, E2F3, EDEM3, EFCAB11, EHMT1, EI24, EIF2D, EN1, ENPP1,
ENTREP3, EPAS1, EPB41L1, EPCAM, EPHA3, ESYT1, ETAA1, ETV2, FAM174C, FAS, FBL, FCGR2C, FIS1, GADD45A, GHR, GM2A, GNAI3, GNAQ, GRIK1, GRTP1, GTF2E2, H2AC11, H2AX, HLA-DRA, HSPH1,
HTR5A, IL1R1, ISOC1, ITGA8, KEAP1, KIR3DL1, KRT10, LAMA3, LAP3, MAGEB2, MAP2K5, MAP3K4, MELK, MEST, MFF, MLLT11, MTERF3, NABP1, NFKBIA, NOTCH1, NPM1, NPTN, NPTX1, NPY, OGFRL1,
OTUB1, P4HTM, PLPBP, PLS1, POGLUT2, PPIL2, PRKCQ, PTPRC, PTPRF, RAB3GAP2, RETREG2, RIPOR1, RMC1, RPS6KA1, SDHAF3, SPAG7, STK10, TAF7L, TCP10L3, TEDC2, TEX41, TLCD3A, TLL2, TMEM223, TMEM230,
TMEM97, UCP3, USP22, VWA7, WASHC3, ZNF451, ZNF586, ZNF91

Down-regulated or lower (116):
- SCAND1 (SCAN domain containing 1)
- ATP6V0D1 (ATPase H+ transporting V0 subunit d1)
- ACVR1 (activin A receptor type 1)
- DDX3X (DEAD-box helicase 3 X-linked)
- EPO (erythropoietin)
- CTNND1 (catenin delta 1)
- TUBB6 (tubulin beta 6 class V)
- INVS (inversin)
- RFX5 (regulatory factor X5)
- ERAP2 (endoplasmic reticulum aminopeptidase 2)
- CYP2A7P1 (cytochrome P450 family 2 subfamily A member 7 pseudogene 1)
- MTCL1 (microtubule crosslinking factor 1)
- TRAPPC6A (trafficking protein particle complex subunit 6A)
- NUP214 (nucleoporin 214)
- CNDP2 (carnosine dipeptidase 2)
- TRMT5 (tRNA methyltransferase 5)
- SPTAN1 (spectrin alpha, non-erythrocytic 1)
- DENND3 (DENN domain containing 3)
- BRD4 (bromodomain containing 4)
- RERE (arginine-glutamic acid dipeptide repeats)
- PCM1 (pericentriolar material 1)
- IGFALS (insulin like growth factor binding protein acid labile subunit)
- ACSBG1 (acyl-CoA synthetase bubblegum family member 1)
- ICA1 (islet cell autoantigen 1)
- HILPDA (hypoxia inducible lipid droplet associated)
- ATP5PO (ATP synthase peripheral stalk subunit OSCP)
- ILRUN (inflammation and lipid regulator with UBA-like and NBR1-like domains)
- DKK4 (dickkopf Wnt signaling pathway inhibitor 4)
- CCL17 (C-C motif chemokine ligand 17)
- KNL1 (kinetochore scaffold 1)
- BRD3OS (BRD3 opposite strand)
- ASPN (asporin)
- ARHGAP25 (Rho GTPase activating protein 25)
- ATRX (ATRX chromatin remodeler)
- CASP3 (caspase 3)
- PHC1 (polyhomeotic homolog 1)
- PRR15L (proline rich 15 like)
- CASP6 (caspase 6)
- ATP2A3 (ATPase sarcoplasmic/endoplasmic reticulum Ca2+ transporting 3)
- ATP2C1 (ATPase secretory pathway Ca2+ transporting 1)
- ATP6V0C (ATPase H+ transporting V0 subunit c)
- HOMER3 (homer scaffold protein 3)
- KLF9 (KLF transcription factor 9)
- HFE (homeostatic iron regulator)
- HUNK (hormonally up-regulated Neu-associated kinase)
- ARHGAP44 (Rho GTPase activating protein 44)
- NUP93 (nucleoporin 93)
- RECK (reversion inducing cysteine rich protein with kazal motifs)
- GGCX (gamma-glutamyl carboxylase)
- KBTBD2 (kelch repeat and BTB domain containing 2)
- ASGR1 (asialoglycoprotein receptor 1)
- H2AC8 (H2A clustered histone 8)
- CISD1 (CDGSH iron sulfur domain 1)
- ARAP2 (ArfGAP with RhoGAP domain, ankyrin repeat and PH domain 2)
- UBE3C (ubiquitin protein ligase E3C)
- ADD3 (adducin 3)
- CHD3 (chromodomain helicase DNA binding protein 3)
- MAGI1 (membrane associated guanylate kinase, WW and PDZ domain containing 1)
- CTF1 (cardiotrophin 1)
- AURKA (aurora kinase A)
- METRN (meteorin, glial cell differentiation regulator)
- SNTB2 (syntrophin beta 2)
- GPR161 (G protein-coupled receptor 161)
- CYP1A1 (cytochrome P450 family 1 subfamily A member 1)
- ARID4B (AT-rich interaction domain 4B)
- DAXX (death domain associated protein)
- JMJD6 (jumonji domain containing 6, arginine demethylase and lysine hydroxylase)
- ACSL5 (acyl-CoA synthetase long chain family member 5)
- LINC01565 (long independently transcribed non-coding RNA 1565)
- PRDM5 (PR/SET domain 5)
- SMNDC1 (survival motor neuron domain containing 1)
- AUH (AU RNA binding methylglutaconyl-CoA hydratase)
- ACHE (acetylcholinesterase (Yt blood group))
- MAPKAPK2 (MAPK activated protein kinase 2)
- ELAVL1 (ELAV like RNA binding protein 1)
- CLIC3 (CLIC family member 3)
- ASMT (acetylserotonin O-methyltransferase)
- GAPDH (glyceraldehyde-3-phosphate dehydrogenase)
- PDE4DIP (phosphodiesterase 4D interacting protein)
- ADSL (adenylosuccinate lyase)
- LINC00574 (long independently transcribed non-coding RNA 574)
- FERMT2 (FERM domain containing kindlin 2)
- AGK (acylglycerol kinase)
- CROCC (ciliary rootlet coiled-coil, rootletin)
- RBM48 (RNA binding motif protein 48)
- LYRM1 (LYR motif containing 1)
- MYL9 (myosin light chain 9)
- SHB (SH2 domain containing adaptor protein B)
- CSPG5 (chondroitin sulfate proteoglycan 5)
- ALPL (alkaline phosphatase, biomineralization associated)
- CR2 (complement C3d receptor 2)
- CDV3 (CDV3 homolog)
- DMAC2L (distal membrane arm assembly component 2 like)
- DCAF11 (DDB1 and CUL4 associated factor 11)
- CLCNKB (chloride voltage-gated channel Kb)
- AKT1 (AKT serine/threonine kinase 1)
- CDC14A (cell division cycle 14A)
- H3C8 (H3 clustered histone 8)
- B4GALT7 (beta-1,4-galactosyltransferase 7)
- HLA-DMA (major histocompatibility complex, class II, DM alpha)
- BECN1 (beclin 1)
- NUS1P3 (NUS1 pseudogene 3)
- ELK4 (ETS transcription factor ELK4)
- CADM4 (cell adhesion molecule 4)
- IGF2R (insulin like growth factor 2 receptor)
- CLCA1 (chloride channel accessory 1)
- DEGS1 (delta 4-desaturase, sphingolipid 1)
- DSP (desmoplakin)
- VPS72 (vacuolar protein sorting 72 homolog)
- YRDC (yrdC N6-threonylcarbamoyltransferase domain containing)
- CCNH (cyclin H)
- EID1 (EP300 interacting inhibitor of differentiation 1)
- HRH3 (histamine receptor H3)
- CDK5RAP3 (CDK5 regulatory subunit associated protein 3)
- DCAF7 (DDB1 and CUL4 associated factor 7)
- TRPV6 (transient receptor potential cation channel subfamily V member 6)

Gene set: CPC001 VCAP 6H-vorinostat-10.0
